Gene list: vemurafenib DB08881 human GSE63790 sample 2509
Species: Homo sapiens
Database: Enrichr library Drug Perturbations from GEO
Study: GSE63790
Set type: genes differentially expressed after treatment with a drug or compound
Resource: http://www.ncbi.nlm.nih.gov/geo/

Up-regulated or higher (294):
ABCA7, ABLIM1, ADAMDEC1, ADGRD1, AEBP1, AGPAT5, AMIGO2, ANP32A-IT1, APOL3, APOLD1, ARIH2OS, AS3MT, ASXL1, ATP1B1, ATP2B1-AS1, AUTS2, AVIL, BACH2, CAB39L, CALHM6, CAPN14, CCDC146, CCL2, CCL5, CCN2,
CCN3, CD2, CD200, CD24, CD3G, CD8A, CDC42-IT1, CDH1, CDHR3, CDK13, CDKL1, CDKN1C, CEP126, CEP19, CHL1, CHST15, CHST2, CNR1, COBLL1, COL9A3, COQ3, COXFA4L3, CPNE5, CRYBG1, CXCL8,
CYTH3, DEPP1, DKFZP761C1711, DLG2, DMD, DPEP2, DUSP26, EBF1, EFNA1, ELL3, EOMES, ERN1, ERV3-2, FAM13C, FAM171B, FAM209B, FAM30A, FAM3C, FAM85A, FBXO32, FBXW4P1, FCRL2, FGFBP2, FGL2, FYB1,
FZD7, GAB1, GFOD1, GIMAP4, GIMAP6, GIMAP7, GPER1, GPR160, GPR171, GZMA, GZMB, GZMK, H2AC14, H2AC17, H2AC18, H2AC6, H2AC7, H2AC8, H2BC10, H2BC3, H2BC4, H2BC5, H2BC7, H2BC8, H3C1,
H3C10, H3C11, H3C12, H3C7, H4C1, H4C11, H4C12, H4C15, H4C2, H4C4, H4C6, HBA1, HBB, HERC5, HOXC6, HRH1, HSH2D, HSPA2, ICOS, ID2, ID2B, IFI44L, IGHG2, IGHV4-31, IGKC,
IGL, IL17D, IL7R, INPP4B, IPCEF1, ITK, ITPR1-DT, JAM2, JAZF1-AS1, JCHAIN, KANSL1, KCNS3, KLF3-AS1, KLHL13, KLHL21, KLHL24, KLHL41, KLRB1, KLRC1, KLRK1, LAMA2, LCK, LDB2, LGR5, LHPP,
LINC00472, LINC00560, LINC01215, LOC100129447, LOC100133660, LOC100287927, LOC100289058, LOC100505564, LOC100506019, LOC100506979, LOC100507025, LOC100507273, LOC100510224, LOC101928710, LOC283588, LOC285812, LOC285835, LOC401068, LOC642361, LOC644613, LOC644656, LOC648556, LOC652493, LOC653513, LOC728730,
LOC729680, LRP1B, LRRN3, LYZ, MAL, MAP2K6, MAPK10, MFAP5, MID1IP1, MIR181A2HG, MIR30C2, MIR570HG, MIR663AHG, MLLT3, MTTP, MYB, MYF5, NCR3LG1, NEB, NELL2, NFKBIA, NINJ2, NOD2, NR3C2, NR4A2,
NXN, OR2L13, OXTR, P2RX5, P2RY12, PAG1, PCDH7, PDGFC, PELI1, PELI2, PIEZO1, PIM1, PLA2G7, PLCL1, PLCL2, PLEKHH2, PLGLA, PLGLB1, PLK2, PPBP, PPP1R14A, PPP1R9A, PRKCB, PTGER2, PURPL,
RAB40B, RASGRP1, RFLNB, RHPN2, RNF19B, RPPH1, RRAS2, RUBCNL, S1PR1, SACK1D, SCARNA17, SCARNA2, SCML4, SERPINI1, SHISA2, SKIL, SLC15A2, SLC16A9, SLC35E3, SLC40A1, SLC6A16, SMAD1, SNHG5, SNHG7, SNORA28,
SNORA68, SNX10, SNX30, SOX30, SSBP3-AS1, STOX1, SYT17, TAGAP, TAPT1-AS1, TARP, TBC1D1, TBX19, TBXT, TCF4, TCL6, TCTN1, TDRD12, TGFBR3, THEMIS, TIFA, TLE1, TMED6, TMEM170B, TMEM178A, TMEM255A,
TOR1AIP2, TPD52, TRAT1, TRGC2, TRIM58, TRIM73, TUFT1, VNN2, VNN3P, VPREB1, WFDC21P, WWTR1, XIST, YPEL4, ZCCHC7, ZDHHC14, ZNF107, ZNF277, ZNF782

Down-regulated or lower (306):
ABCG1, ABHD14A, ACOT2, ACP5, ADGRE2, ADORA2B, AFAP1L2, AHRR, AIF1, ALKAL2, ALOX5AP, ANGPT2, ANXA6, APCDD1, APOBEC3C, APOBEC3G, ARG2, ARHGAP18, ARHGAP9, ARL4C, ARMC2, ARMC9, ASB2, ASTN2, ATP8B4,
B3GALNT1, BAALC, BCAR3, BEX5, BHLHE41, BIN1, BIN2, BMP2, C12orf75, C14orf132, CA2, CAMK2B, CAP2, CAPG, CAVIN1, CBLN2, CCDST, CCNB1, CCND1, CCND2, CCR1, CCR5, CD19, CD1C, CD1D,
CD22, CD300LF, CDH10, CDH13, CDK1, CDK5R1, CEACAM8, CENPW, CEP15, CKLF, CLIC1, CLIP2, COLQ, CORO1A, CREB5, CRYM, CSMD3, CTTNBP2NL, CXCL16, CYP1B1, CYSLTR1, DAPK1-IT1, DBN1, DDIT4, DECR1,
DHRS3, DHRS9, DSEL, DSP, DTHD1, DUSP4, DUSP5, DUSP6, DUSP7, E2F7, EGR1, EGR2, EGR3, ELOVL6, ELOVL7, EML1, EMP1, ENC1, EPCAM, EPDR1, EPHX4, EPS8, ERICH3, ETHE1, ETV5,
F3, FAM114A1, FAM131B, FAS, FCRL4, FCRLB, FHL1, FILIP1L, FKBP1A, FOSB, FRMD6, FSCN1, FUT7, FZD8, GAPT, GAS2L3, GHR, GLT1D1, GNA15, GNG11, GNG12, GPAT2, GPAT3, GPR82, GPRIN3,
GSDME, HACD1, HAPLN4, HCAR3, HCST, HDGFL3, HES1, HLA-DRB5, HSF5, HTR2B, IARS1, IFI30, IL1B, IL2RA, ITGB2-AS1, ITM2C, IZUMO4, KCNK12, KCNN4, KCTD12, KIAA1671, KIR3DX1, KLF10, LAIR2, LGALS1,
LINC02899, LMO2, LOC100131262, LOC100131541, LOC100505501, LOC100505730, LOC100507039, LOC100510485, LOC283278, LRFN5, LRP8, LRRC25, LRRC34, LRRN1, LST1, MACC1, MAFF, MAML2, MAMLD1, MAP7, MARCKS, MARCKSL1, MEDAG, MELTF, METTL1,
MGME1, MILR1, MIR137HG, MIR646HG, MLC1, MLLT11, MRPL1, MRPL15, MTHFD1, MYBPC1, MYLK, MYO1G, MYOM2, NADK2, NAP1L2, NCF4, NCR3, NES, NKG7, NLGN4X, NLRC3, NLRP3, NME1, NQO1, NWD2,
OGFRL1, OLFM3, PASK, PBK, PCK2, PCLAF, PDGFA, PDLIM1, PERP, PFAS, PHLDA1, PIGR, PIK3CG, PKM, PLA2G2C, PLA2G4A, PLAUR, PLEKHA5, PLEKHA7, PLGRKT, PLP2, PLSCR4, PLXDC2, PPARG, PPP1R14C,
PPP1R17, PSAT1, PSMD14, PSTPIP2, PTPRG, PTPRT, PTTG1, PXDN, RAC2, RANBP3L, RASD1, RBM24, RCN1, RGS20, RHOBTB3, RHOF, RNASE6, RRM2, S100A13, S100A16, S100A2, SACS, SASH3, SCFD2, SCN1B,
SDC2, SERPINE2, SGK1, SHMT2, SHTN1, SIGLEC5, SLC12A8, SLC2A3, SLC35F2, SLC37A2, SLC6A12, SLC7A5, SLC8A3, SLCO4A1, SLFN12, SNX7, SPARCL1, SPRED1, SPRY1, SPRY2, SUSD1, SYT1, TGFB1I1, TIMP1, TLCD3A,
TLR4, TM6SF1, TNF, TNFRSF12A, TNFSF11, TNFSF4, TOMM40L, TP53I3, TPK1, TRPV2, TSPAN13, TSPAN6, TTC39C, TTC7B, TUBA1A, TUBA1C, TUBB, TYMS, UBXN10, UHRF1, UNC13B, UPP1, VASP, VAV3, WARS1,
WASF3, ZFP69B, ZNF300, ZNF883, ZWINT, ZYX
